Gene set: PARK7 KO human GSE17204 sample 2413
Species: Homo sapiens
Database: Enrichr library Gene Perturbations from GEO
Study: GSE17204
Set type: genes differentially expressed after knockdown, knockout, mutation or overexpression of the named gene
Resource: http://www.ncbi.nlm.nih.gov/geo/

Up-regulated or higher (326):
ABAT, ABCB4, ABCB7, ABCC10, ABCD2, ABHD5, ABT1, ACSF2, ADA, ADAM12, ADAMTS3, ADAMTS9, ADD3, ADGRG2, AKR1C2, ALDH18A1, ALDH1A3, AMMECR1, ANKRD7, ANPEP, ANXA2, ANXA2P2, ANXA4, ANXA6, ARSJ,
ATP1B1, ATP7A, ATXN1, ATXN7L3B, BAALC, BACH2, BAG3, BDH2, BLVRB, BPGM, BSG, C19orf53, C1QTNF1, C5orf15, C6, C7, CACNA2D2, CALB1, CALCOCO2, CALR, CAPNS1, CAST, CCDC92, CD9, CDH11,
CDK18, CDKN1A, CDS2, CHRM3, CHST11, CHST7, CMAHP, COL3A1, COL4A1, COLEC11, CPEB1, CPVL, CRABP1, CREB3L2, CRELD1, CTNND1, CTSB, CYP2J2, CYTL1, DBNDD1, DENND1A, DESI2, DKK1, DKK2, DLD,
DNAJC15, DPT, DPYSL3, DUSP22, DZIP1, EDEM1, EEF1AKMT3, EFNB2, EHD4, EI24, EPB41L5, EPHX2, ERO1A, ERO1B, ESRRG, ETV4, F2R, FAH, FAM30A, FBN1, FCGRT, FERMT1, FERMT2, FHOD1, FKBP14,
FLNA, FZD7, GABARAPL1, GAD1, GAREM1, GCH1, GDF10, GDF15, GJA1, GLRX, GLYR1, GM2A, GNG11, GNG12, GPR37, GRM7, HEBP2, HOXD10, HOXD11, HOXD4, HS3ST2, HSPA5, HTR2B, IFITM2, IGFBP3,
IGFBP4, IL12A, INA, IQGAP1, IRF6, IRS2, ISYNA1, ITFG1, ITM2A, KCMF1, KCNK1, KCTD13, KYAT3, LAMA5, LAMC1, LAMP5, LBH, LDB2, LGALS3, LGR5, LHFPL2, LIMA1, LRCH3, LRP10, LRP4,
LSAMP, LUM, LYRM4, MAB21L1, MAB21L2, MAN1A1, MAPKAPK2, MATN3, MEIS3P1, MFAP4, MFN1, MGLL, MMP2, MRPL3, MRPL58, MSRB2, MTCL1, MYLIP, MYO5C, NAV2, NCALD, NDNF, NEFM, NEUROG2, NID1,
NLGN1, NOC2L, NOTCH2, NOX3, NPC2, NPL, NPTX2, NPY, NQO1, NRCAM, NRTN, NTM, NTS, OPN3, OSBPL3, P4HA2, PACSIN3, PALM2AKAP2, PARK7, PBX1, PCDHA1, PDE4B, PDGFD, PDGFRA, PDLIM5,
PDZK1, PHF10, PIGL, PLAGL1, PLAT, PLEKHA6, PLP2, PLS3, PMP22, POPDC2, PPFIBP1, PPFIBP2, PPIC, PRKAB1, PRR16, PRSS12, PSD3, PTBP1, PTGER2, PTN, PTPN4, PTPRE, PXDN, PYGL, QPRT,
RAB21, RAB5C, RAI2, RALB, RASA4CP, RASL11B, RCAN3, RELN, RET, RGS13, RHBDF2, RHOQ, RIT2, RNASET2, RNF114, ROR1, RORB, RPRM, RPS6KA2, RRAS, S100A10, S100A6, SCG5, SCRG1, SDCBP,
SEC11A, SEL1L3, SEMA3C, SEPTIN6, SERINC1, SERPINH1, SERPINI1, SFXN1, SGK1, SH3BP4, SH3TC1, SHFL, SLC27A6, SLC39A4, SLCO4A1, SNAP23, SOAT1, SOHLH2, SORL1, SPOCK1, SPOUT1, SPRY1, SPRY2, SREBF1, SRPX,
ST3GAL6, STEAP3, STON1, STRA6, STXBP1, STYXL1, SYN2, SYNPO, TCF7L2, TCFL5, TENM4, TFB1M, TFPI2, TGFB1I1, TIGAR, TJP2, TMC6, TMEM123, TMEM14A, TMEM248, TMEM50B, TMEM9B, TNFAIP6, TNFRSF10B, TNNI3,
TNS1, TNS3, TOM1L1, TP53TG1, TPBG, TRAF5, TRAM2, TRIL, TRIM36, TSPAN12, TYRO3, UBE2Z, USP25, VCAN, VIM, VIP, WIPF1, WIPI1, WLS, XYLT1, YPEL5, ZCCHC24, ZMAT5, ZNF226, ZNF268,
ZNRD2

Down-regulated or lower (274):
HIRIP3, ZNF135, LRRTM2, SKA1, MRPS18C, STAG1, SLC18A2, ENDOG, XRCC2, DHFR, H2AC14, CPPED1, PGAP4, FIS1, ATF3, KIT, NASP, H3C10, GRIA2, UPF3B, ASCL1, DENND2A, ELOVL2, SLC27A2, H2AC18,
PMAIP1, ZNF529, ALDH8A1, ZNF682, AAK1, NACAD, SREK1IP1, CHAF1A, PIK3R1, DET1, H2BC14, KCNMA1, NECTIN3, TLN2, H2AC17, TRIM29, PLGLA, GPRASP3, ABCA12, CAMK2B, TENT5A, H2AC11, SYT17, HEY1, DPY19L2P2,
DDX39A, KLF11, NFYB, H2AC8, ATAT1, DTL, SORBS2, CNTN6, ADM, ZNF492, TEX15, MCMBP, ZWINT, PRO2964, TMOD2, CAMK1D, SLC7A11, ZBED8, ADGRL3, HTR1E, CHAC1, DSE, CXXC4, YEATS4, HPGD,
H2BC10, NDC80, SLC35E2A, KLRG1, EYA1, H2BC9, H2BC4, PSME3IP1, LBR, DSN1, NFKBIA, ACTL6B, ATF1, VAX2, MCM2, E2F8, SPOCK3, DHRS2, RPA3, H3C3, LOC100506076, GINS3, GRIA4, DKFZP564C152, SLIT2,
AURKB, DNAAF5, OIP5, NUDT11, REEP1, KLHL29, H2BC6, POU3F2, ZNF273, GALNT6, ZNF141, GUCY1B1, RCBTB2, CDC45, AMOTL2, PLXNC1, OXTR, DGKI, FOXD1, CENPQ, B3GALT2, IGF2, PKP4, MAP3K5, PDLIM3,
H2BC21, GRM8, HSD17B12, POLE2, TXNIP, KIF4A, ARL4C, UCN, FUT9, IDI1, TIMP1, CAPN15, DENND4A, SHCBP1, TIPIN, RAB33A, EPAS1, HAND1, WEE1, G0S2, ASF1B, NOS1AP, H2AC16, LRCH1, SUSD5,
H4C5, ADGRB3, HSPA2, CAMTA1, BTG1, ZMAT4, PKIA, SLC1A4, MCM5, ENOSF1, ZNF271P, BRIP1, MAFB, H2BC12L, CDC7, RNF32, ANKRD36B, ENPP2, GNAS, C8orf33, CDK6, GINS2, FAT4, PLGLB1, MIS18BP1,
ZNF675, ETS2, CCNA2, UNG, LINC00342, SLC7A5, FJX1, CALCB, ANK2, ACVR2B, NAP1L3, SUV39H2, INHBE, VEGFA, JUN, BRCA2, H2BC7, MCM6, ST6GALNAC5, CENPF, MCM4, SPC25, VLDLR, AMY2B, ZNF804A,
LAMA3, RHOB, CA10, CCNE2, DHCR24, SLC47A1, DGKB, NSMCE4A, ANKRD36, ZNF695, ERBB4, TLX3, CEBPB, DPP6, STMN4, KLRA1P, KCNB1, LRRN3, GEM, VRK1, CCNB1, H2BC12, TACC2, CHML, LACTB2,
ISG15, KLF3-AS1, GNG3, KIF18A, NLGN4X, SHC3, SYBU, RPAP2, SLC18A3, KIAA1549L, BHLHE40, DUSP8, ZNF302, H1-2, CDC42, UBXN8, TSPAN7, NRP1, GTSE1, SIK1, RGS4, DNA2, CDC25A, ANO3, IL7,
H2AC6, ZNF493, FLRT3, H1-5, GAS1, NELL1, ENOX1, ZNF107, LMNB1, H2BC8, NR3C1, NEMP1, NSUN6, DACH1, KIF15, CASP3, KIF11, SRR, CHEK1, ECT2, ADAMTS5, PTBP2, COXFA4L2, ATP6V1G2
